# BRD-K94012289_OSI-027_MCF7_3_h_10_um

Organism: Homo sapiens
Source: Harmonizome dataset LINCS L1000 CMAP Signatures of Differentially Expressed Genes for Small Molecules
Set type: small molecule perturbation
Association: gene-small molecule associations by differential expression of gene following small molecule perturbation
Measurement: gene expression by L1000 assay

Increased expression (43):
- TFPI (tissue factor pathway inhibitor)
- SCGB2A2 (secretoglobin family 2A member 2)
- CASP1 (caspase 1)
- SYBU (syntabulin)
- DEPP1 (DEPP autophagy regulator 1)
- SCGB1D2 (secretoglobin family 1D member 2)
- SCUBE2 (signal peptide, CUB domain and EGF like domain containing 2)
- 1060P11.3
- SOCS2 (suppressor of cytokine signaling 2)
- MT1H (metallothionein 1H)
- EIF5A (eukaryotic translation initiation factor 5A)
- SFRP1 (secreted frizzled related protein 1)
- CXCL2 (C-X-C motif chemokine ligand 2)
- AKR1C3 (aldo-keto reductase family 1 member C3)
- IGFBP6 (insulin like growth factor binding protein 6)
- HES1 (hes family bHLH transcription factor 1)
- ID4 (inhibitor of DNA binding 4)
- BIRC3 (baculoviral IAP repeat containing 3)
- MT1HL1 (metallothionein 1H like 1)
- MT1E (metallothionein 1E)
- AKR1C1 (aldo-keto reductase family 1 member C1)
- SOD2 (superoxide dismutase 2)
- DHRS3 (dehydrogenase/reductase 3)
- NTS (neurotensin)
- MATN2 (matrilin 2)
- LTBP3 (latent transforming growth factor beta binding protein 3)
- MT1F (metallothionein 1F)
- TIPARP (TCDD inducible poly(ADP-ribose) polymerase)
- NAV2 (neuron navigator 2)
- SOX4 (SRY-box transcription factor 4)
- AKR1C2 (aldo-keto reductase family 1 member C2)
- MYOF (myoferlin)
- ACKR3 (atypical chemokine receptor 3)
- HMGB2 (high mobility group box 2)
- NDRG1 (N-myc downstream regulated 1)
- CCL20 (C-C motif chemokine ligand 20)
- CXCL3 (C-X-C motif chemokine ligand 3)
- ME1 (malic enzyme 1)
- GULP1 (GULP PTB domain containing engulfment adaptor 1)
- ENPP2 (ectonucleotide pyrophosphatase/phosphodiesterase 2)
- MT1X (metallothionein 1X)
- CDKN1B (cyclin dependent kinase inhibitor 1B)
- TCIM (transcriptional and immune response regulator)

Decreased expression (19):
- ENC1 (ectodermal-neural cortex 1)
- RGS4 (regulator of G protein signaling 4)
- CAST (calpastatin)
- CLIC3 (CLIC family member 3)
- CDC25A (cell division cycle 25A)
- PCP4 (Purkinje cell protein 4)
- HBB (hemoglobin subunit beta)
- FAS (Fas cell surface death receptor)
- CKAP4 (cytoskeleton associated protein 4)
- TDO2 (tryptophan 2,3-dioxygenase)
- CDKN1A (cyclin dependent kinase inhibitor 1A)
- NR2F1 (nuclear receptor subfamily 2 group F member 1)
- TGFA (transforming growth factor alpha)
- TXN (thioredoxin)
- A2M (alpha-2-macroglobulin)
- HEBP2 (heme binding protein 2)
- EMX2 (empty spiracles homeobox 2)
- FGFR3 (fibroblast growth factor receptor 3)
- HSPA1A (heat shock protein family A (Hsp70) member 1A)
